Organism: Homo sapiens
Source: Harmonizome dataset LINCS L1000 CMAP Signatures of Differentially Expressed Genes for Small Molecules
Set type: small molecule perturbation
Association: gene-small molecule associations by differential expression of gene following small molecule perturbation
Measurement: gene expression by L1000 assay

Increased expression (57):
- 1060P11.3
- ADM (adrenomedullin)
- ADORA2B (adenosine A2b receptor)
- ALDH3A2 (aldehyde dehydrogenase 3 family member A2)
- AUTS2 (activator of transcription and developmental regulator AUTS2)
- CASP1 (caspase 1)
- CCR1 (C-C motif chemokine receptor 1)
- CD48 (CD48 molecule)
- CD86 (CD86 molecule)
- CLU (clusterin)
- COLEC12 (collectin subfamily member 12)
- CXCL14 (C-X-C motif chemokine ligand 14)
- DAB2 (DAB adaptor protein 2)
- DPYD (dihydropyrimidine dehydrogenase)
- DSP (desmoplakin)
- DST (dystonin)
- EFEMP1 (EGF-like fibulin extracellular matrix protein 1)
- EGFR (epidermal growth factor receptor)
- EMP1 (epithelial membrane protein 1)
- FCGR2B (Fc gamma receptor IIb)
- FCGR2C (Fc gamma receptor IIc (gene/pseudogene))
- FGR (FGR proto-oncogene, Src family tyrosine kinase)
- FOXG1 (forkhead box G1)
- FSD1 (fibronectin type III and SPRY domain containing 1)
- GIMAP4 (GTPase, IMAP family member 4)
- GPR37 (G protein-coupled receptor 37)
- GRB7 (growth factor receptor bound protein 7)
- HOPX (HOP homeobox)
- IKZF1 (IKAROS family zinc finger 1)
- KCNJ2 (potassium inwardly rectifying channel subfamily J member 2)
- KLF4 (KLF transcription factor 4)
- KMO (kynurenine 3-monooxygenase)
- KRT6A (keratin 6A)
- KRT6B (keratin 6B)
- LMO3 (LIM domain only 3)
- LSR (lipolysis stimulated lipoprotein receptor)
- MARCHF1 (membrane associated ring-CH-type finger 1)
- ME1 (malic enzyme 1)
- MNDA (myeloid cell nuclear differentiation antigen)
- NCF2 (neutrophil cytosolic factor 2)
- NRGN (neurogranin)
- P3H2 (prolyl 3-hydroxylase 2)
- PLS3 (plastin 3)
- PPL (periplakin)
- RIN2 (Ras and Rab interactor 2)
- RNASE1 (ribonuclease A family member 1, pancreatic)
- S100A2 (S100 calcium binding protein A2)
- S100A8 (S100 calcium binding protein A8)
- S100A9 (S100 calcium binding protein A9)
- SDC2 (syndecan 2)
- SERPINA1 (serpin family A member 1)
- SFTPB (surfactant protein B)
- TRD (T cell receptor delta locus)
- TRDV3 (T cell receptor delta variable 3)
- TTN (titin)
- VPS72 (vacuolar protein sorting 72 homolog)
- ZNF586 (zinc finger protein 586)

Decreased expression (37):
CRISPLD2, MT1X, YKT6, VAT1, MT1F, GAS1, DDB2, CYP4B1, MTF2, PNMA1, CYTL1, EIF5B, PDCD2, TFF1, CXCL12, TCN1, SERPINA3, CLEC11A, HSPA1A, ADGRG2, RFX5, HOXC6, PDCD4, CD24, NOLC1,
NEFH, ALCAM, RPL37A, TSPYL5, ARG2, RPL27A, TGFBR2, DHRS2, ANKRD6, PPIF, G0S2, GPX3

Set: BRD-K81709173_-666_MCF7_6.0_h_10.0_um
